Set: LJP005 MCF7 24H-foretinib-3.33
Species: Homo sapiens
Database: Enrichr library LINCS L1000 Chem Pert
Set type: genes differentially expressed after treatment with a drug or compound
Resource: https://clue.io/

Up-regulated or higher (56):
- FOLH1 (folate hydrolase 1)
- FOXO4 (forkhead box O4)
- TRIM2 (tripartite motif containing 2)
- MTUS1 (microtubule associated scaffold protein 1)
- MX1 (MX dynamin like GTPase 1)
- ERBB3 (erb-b2 receptor tyrosine kinase 3)
- ACKR3 (atypical chemokine receptor 3)
- SELENOP (selenoprotein P)
- COLEC12 (collectin subfamily member 12)
- MX2 (MX dynamin like GTPase 2)
- IFI27 (interferon alpha inducible protein 27)
- PITPNC1 (phosphatidylinositol transfer protein cytoplasmic 1)
- RNASE1 (ribonuclease A family member 1, pancreatic)
- CST3 (cystatin C)
- FXYD3 (FXYD domain containing ion transport regulator 3)
- H2AC6 (H2A clustered histone 6)
- HMOX1 (heme oxygenase 1)
- TMT1A (thiol methyltransferase 1A)
- H1-2 (H1.2 linker histone, cluster member)
- GRN (granulin precursor)
- MAPK13 (mitogen-activated protein kinase 13)
- CYFIP2 (cytoplasmic FMR1 interacting protein 2)
- LDLR (low density lipoprotein receptor)
- PIK3IP1 (phosphoinositide-3-kinase interacting protein 1)
- MFAP5 (microfibril associated protein 5)
- MAOA (monoamine oxidase A)
- H2AC25 (H2A clustered histone 25)
- APOD (apolipoprotein D)
- LPAR6 (lysophosphatidic acid receptor 6)
- HOXC6 (homeobox C6)
- KLHL24 (kelch like family member 24)
- MVP (major vault protein)
- SGK1 (serum/glucocorticoid regulated kinase 1)
- ZMAT3 (zinc finger matrin-type 3)
- IFI6 (interferon alpha inducible protein 6)
- YPEL5 (yippee like 5)
- SNHG32 (small nucleolar RNA host gene 32)
- ABCB1 (ATP binding cassette subfamily B member 1)
- ZNF91 (zinc finger protein 91)
- CCNG1 (cyclin G1)
- TFPI2 (tissue factor pathway inhibitor 2)
- C1orf115 (chromosome 1 open reading frame 115)
- SERPINF1 (serpin family F member 1)
- CTSK (cathepsin K)
- LXN (latexin)
- TMEM140 (transmembrane protein 140)
- RASSF2 (Ras association domain family member 2)
- CBR3 (carbonyl reductase 3)
- DDIT4 (DNA damage inducible transcript 4)
- SCGB1D2 (secretoglobin family 1D member 2)
- GPNMB (glycoprotein nmb)
- SAT1 (spermidine/spermine N1-acetyltransferase 1)
- LOC100272216
- EPS8 (EGFR pathway substrate 8, signaling adaptor)
- OPHN1 (oligophrenin 1)
- IFITM1 (interferon induced transmembrane protein 1)

Down-regulated or lower (38):
ACTC1, ATP1B1, AURKB, C1orf116, CCNE2, CDC25A, CDC42, CDC6, CEP55, CHI3L1, COL5A1, CXCL13, DKK1, EIF1AX, ENO1, FEN1, GBP1, GINS2, GLIPR1, HOPX, KRT7, LRRC17, LTF, MCM10, MET,
MRTO4, P3H2, PGC, POLE2, PYCR1, RAD23B, RFC2, S100A8, SIRT3, SUV39H1, TAGLN2, TLR4, TUBA4A
